Gene set: CPC016 SKB 24H-malonoben-10.0
Species: Homo sapiens
Database: Enrichr library LINCS L1000 Chem Pert
Set type: genes differentially expressed after treatment with a drug or compound
Resource: https://clue.io/

Up-regulated or higher (93):
GUF1 FAM184A IFNA2 DICER1 DCAF10 TRAPPC3 ERLIN1 RPP38 SNCA ASRGL1 GUCY1B1 CD209 GRIN1 AURKA TCF3 HSPH1 CD40 ZNF821 EMX1 ALDOB CCNE2 XPNPEP2 ADAM22 CPD ZNF586
CFH TUBB6 PTK2B ADI1 CCL25 ITGA7 INF2 BAX FOXRED2 ATP2C1 CDH3 MPC2 NPC1 TMEM39B HSPG2 COPS7A VEGFA KCNJ12 CYP2W1 PLCE1 WASHC3 EIF4EBP1 DHRS7 IGHM GYS1
HTR5A CPA4 GNB1L CCKAR GNPDA1 ADCYAP1 SLC27A3 DYNC2LI1 BEX4 ASS1 E2F2 C5 RRP8 KDM4A FKSG49 NRL ADD3 CASP1 CDT1 ALG8 CDHR1 MVB12B AFG3L2 DAG1 CYB5A
ACTG1 EPOR DRD2 CBLL1 DNAH9 SYNGR3 EDEM1 ABCA5 INPP4A ITIH4 ABCA1 HSP90B1 PAX4 CYP2C9 HUNK COL1A1 ATP11A GAS1

Down-regulated or lower (126):
- CD163 (CD163 molecule)
- ACSBG1 (acyl-CoA synthetase bubblegum family member 1)
- TBL1Y (transducin beta like 1 Y-linked)
- CDC14B (cell division cycle 14B)
- LINC01565 (long independently transcribed non-coding RNA 1565)
- CCDC25 (coiled-coil domain containing 25)
- CDH6 (cadherin 6)
- BTBD3 (BTB domain containing 3)
- ALDH4A1 (aldehyde dehydrogenase 4 family member A1)
- ASAP3 (ArfGAP with SH3 domain, ankyrin repeat and PH domain 3)
- LOX (lysyl oxidase)
- EEF1D (eukaryotic translation elongation factor 1 delta)
- HTT (huntingtin)
- CD58 (CD58 molecule)
- ADSL (adenylosuccinate lyase)
- CMA1 (chymase 1)
- PPP1R3A (protein phosphatase 1 regulatory subunit 3A)
- RETREG2 (reticulophagy regulator family member 2)
- FNDC4 (fibronectin type III domain containing 4)
- CYP2A7P1 (cytochrome P450 family 2 subfamily A member 7 pseudogene 1)
- CDH2 (cadherin 2)
- GSTM1 (glutathione S-transferase mu 1)
- AFF1 (ALF transcription elongation factor 1)
- CCL5 (C-C motif chemokine ligand 5)
- CLN3 (CLN3 lysosomal/endosomal transmembrane protein, battenin)
- CD7 (CD7 molecule)
- CD47 (CD47 molecule)
- LINC00574 (long independently transcribed non-coding RNA 574)
- GUK1 (guanylate kinase 1)
- CPNE6 (copine 6)
- ADAM17 (ADAM metallopeptidase domain 17)
- KBTBD11 (kelch repeat and BTB domain containing 11)
- DCAF8 (DDB1 and CUL4 associated factor 8)
- CLOCK (clock circadian regulator)
- NCKAP1 (NCK associated protein 1)
- GGA1 (golgi associated, gamma adaptin ear containing, ARF binding protein 1)
- CHD7 (chromodomain helicase DNA binding protein 7)
- ATP6V0C (ATPase H+ transporting V0 subunit c)
- BLCAP (BLCAP apoptosis inducing factor)
- AURKA (aurora kinase A)
- HCG4B (HLA complex group 4B)
- AKT3 (AKT serine/threonine kinase 3)
- FUBP1 (far upstream element binding protein 1)
- RNMT (RNA guanine-7 methyltransferase)
- SUB1 (SUB1 regulator of transcription)
- COPE (coat protein complex I subunit epsilon)
- P2RY2 (purinergic receptor P2Y2)
- NUP133 (nucleoporin 133)
- MAPKAPK5 (MAPK activated protein kinase 5)
- ADO (2-aminoethanethiol dioxygenase)
- EHMT1 (euchromatic histone lysine methyltransferase 1)
- CAPRIN1 (cell cycle associated protein 1)
- APRT (adenine phosphoribosyltransferase)
- RALB (RAS like proto-oncogene B)
- ARHGAP25 (Rho GTPase activating protein 25)
- GPATCH3 (G-patch domain containing 3)
- MACF1 (microtubule actin crosslinking factor 1)
- RBMXL2 (RBMX like 2)
- POP4 (POP4 ribonuclease P/MRP subunit)
- ADARB1 (adenosine deaminase RNA specific B1)
- ATG3 (autophagy related 3)
- IL27RA (interleukin 27 receptor subunit alpha)
- BCLAF1 (BCL2 associated transcription factor 1)
- LHFPL6 (LHFPL tetraspan subfamily member 6)
- IFI44L (interferon induced protein 44 like)
- DRD1 (dopamine receptor D1)
- APOA1 (apolipoprotein A1)
- ALCAM (activated leukocyte cell adhesion molecule)
- CHRNG (cholinergic receptor nicotinic gamma subunit)
- B2M (beta-2-microglobulin)
- HLA-DMA (major histocompatibility complex, class II, DM alpha)
- ERVMER34-1 (endogenous retrovirus group MER34 member 1, envelope)
- C2CD2 (C2 calcium dependent domain containing 2)
- API5 (apoptosis inhibitor 5)
- PIGB (phosphatidylinositol glycan anchor biosynthesis class B)
- ABCC8 (ATP binding cassette subfamily C member 8)
- IDH3G (isocitrate dehydrogenase (NAD(+)) 3 non-catalytic subunit gamma)
- AGXT (alanine--glyoxylate aminotransferase)
- CCDC81 (coiled-coil domain containing 81)
- NPHS2 (NPHS2 stomatin family member, podocin)
- ACAA2 (acetyl-CoA acyltransferase 2)
- EGOT (eosinophil granule ontogeny transcript)
- DNAJC22 (DnaJ heat shock protein family (Hsp40) member C22)
- ARSD (arylsulfatase D)
- ATP9A (ATPase phospholipid transporting 9A)
- AKR1A1 (aldo-keto reductase family 1 member A1)
- NALF2 (NALCN channel auxiliary factor 2)
- CNOT8 (CCR4-NOT transcription complex subunit 8)
- GAS8-AS1 (GAS8 antisense RNA 1)
- ATP8A1 (ATPase phospholipid transporting 8A1)
- CD27 (CD27 molecule)
- XBP1 (X-box binding protein 1)
- GBE1 (1,4-alpha-glucan branching enzyme 1)
- CD4 (CD4 molecule)
- ASMT (acetylserotonin O-methyltransferase)
- SLC5A6 (solute carrier family 5 member 6)
- CHRNA4 (cholinergic receptor nicotinic alpha 4 subunit)
- ATF5 (activating transcription factor 5)
- CAND2 (cullin associated and neddylation dissociated 2 (putative))
- ARHGAP33 (Rho GTPase activating protein 33)
- ARHGEF16 (Rho guanine nucleotide exchange factor 16)
- KIFBP (kinesin family binding protein)
- DENR (density regulated re-initiation and release factor)
- RENBP (renin binding protein)
- CNOT3 (CCR4-NOT transcription complex subunit 3)
- EID1 (EP300 interacting inhibitor of differentiation 1)
- P2RY14 (purinergic receptor P2Y14)
- CHL1 (cell adhesion molecule L1 like)
- ALPL (alkaline phosphatase, biomineralization associated)
- GAPDH (glyceraldehyde-3-phosphate dehydrogenase)
- HS6ST1 (heparan sulfate 6-O-sulfotransferase 1)
- FERMT2 (FERM domain containing kindlin 2)
- COPZ1 (coat protein complex I subunit zeta 1)
- CYP2A6 (cytochrome P450 family 2 subfamily A member 6)
- HADH (hydroxyacyl-CoA dehydrogenase)
- CFLAR (CASP8 and FADD like apoptosis regulator)
- CRYZ (crystallin zeta)
- CAPNS1 (calpain small subunit 1)
- ARID3B (AT-rich interaction domain 3B)
- CGREF1 (cell growth regulator with EF-hand domain 1)
- FOXG1 (forkhead box G1)
- CACNB1 (calcium voltage-gated channel auxiliary subunit beta 1)
- COPZ2 (coat protein complex I subunit zeta 2)
- DNAH6 (dynein axonemal heavy chain 6)
- SHC1 (SHC adaptor protein 1)
- CIB2 (calcium and integrin binding family member 2)
